Set: Striatum Protein Module pM2 (Blue) PMID26900923
Species: Homo sapiens
Database: Enrichr library HDSigDB Human 2021
Study: PMID:26900923
Set type: gene signatures collected for Huntington's disease research
Resource: https://www.hdinhd.org/

Genes (602):
ABI1, ABI2, ABLIM2, ACAP2, ACAT2, ACE, ACLY, ACTN1, ACTN2, ACTR3, ACTR3B, ACVR1, ACVR1C, ACY1, ACYP1, ADCY5, ADCY9, ADGRB1, ADGRB3, ADGRL3, ADORA2A, ADSS2, AGAP2, AGAP3, AGFG2,
AGPAT1, AJAP1, AJM1, AKAP8L, AKAP9, AKT2, ALCAM, ALDH4A1, AMPD2, ANK3, ANKRD63, ANKS1B, ANO3, AP1AR, APOE, ARC, ARG2, ARGLU1, ARHGAP20, ARHGAP32, ARHGAP33, ARHGAP39, ARHGEF2, ARPC1A, ARPC4,
ARPP19, ARPP21, ASIC1, ATG13, ATL2, ATP2A2, ATP2B1, ATP2B2, ATP9B, ATXN1, BAG4, BAG5, BAIAP2, BBS2, BCCIP, BCL11B, BCR, BLVRB, BOLA1, BRAF, BSG, BSN, BUB1B-PAK6, C1QB, C2CD2L,
CABP1, CACNA1E, CACNA2D3, CACNB1, CACNB2, CACNG4, CALCOCO1, CAMK1G, CAMK2B, CAMK2N1, CAMK4, CAMKK1, CAMKK2, CAMKV, CAP1, CAP2, CAPZA2, CARMIL2, CBR3, CBR4, CCDC85C, CCDC97, CCM2, CDC34, CDH10,
CDH4, CDH9, CDK17, CDK19, CDKL5, CELF2, CELSR2, CGNL1, CHAT, CHN1, CHRM4, CIT, CKB, CKMT1A, CKMT1B, CLU, CNKSR2, CNR1, CNST, CNTNAP3, CNTNAP3B, CNTNAP3C, CNTNAP5, COCH, CORO2B,
CORO7, COX5A, CPNE5, CRACDL, CROCC, CRY2, CRYAB, CRYBG3, CSMD1, CSNK2A1, CSNK2A3, CTTNBP2, CUTC, CX3CL1, CYLD, CYP2S1, CYP46A1, CZIB, DAB2IP, DARS2, DCLK1, DCTPP1, DDC, DDI2, DDN,
DDX17, DEPTOR, DGKB, DGKH, DGKI, DGKZ, DGLUCY, DGUOK, DIRAS2, DLG2, DLG4, DLGAP2, DLGAP3, DMTN, DNAJB1, DNAJC10, DNAJC7, DNAJC8, DNAJC9, DNPEP, DNTTIP1, DOC2A, DOCK3, DOCK4, DPY19L3,
DRD2, DTYMK, DUSP12, DUSP19, DUSP22, EBAG9, EEPD1, EIF3K, ELMOD1, ENTPD6, EPHX1, ERBIN, ERC2, ERF, ERLIN1, F8A1, F8A2, F8A3, FAM163B, FARP2, FBXL15, FBXL16, FCHO1, FDFT1, FDPS,
FHIP1B, FKBP5, FLRT3, FN3K, FOXG1, FOXP1, FRMPD4, FRRS1L, FSCN1, GAREM1, GAS2L1, GAS7, GCH1, GFRA1, GIT1, GLDC, GLS, GNAL, GNB5, GNL1, GPC1, GPCPD1, GPRIN3, GRIA3, GRID1,
GRIK2, GRIK5, GRIN2A, GRIPAP1, GRM1, GRM2, GRM4, GRM5, GSG1L, GSR, GTPBP1, GUF1, HECW2, HEXIM1, HIVEP2, HMBS, HMG20A, HMGCS1, HNRNPAB, HOMER1, HPCA, HSD17B10, HSPA12B, HTRA1, HTT,
HYOU1, ICMT, IL1RAPL1, ILRUN, IMPDH1, INF2, INPP4A, INPP5J, INTS13, IPO13, IRF2BPL, ITGB1BP1, ITPA, ITPKA, ITPR1, IVNS1ABP, JAG1, JOSD1, JPH3, JPH4, JUND, KANK3, KBTBD7, KCNAB1, KCNB1,
KCND2, KCNH1, KCNJ2, KCNJ4, KCNQ5, KCNT1, KCTD1, KCTD16, KIAA1549L, KIF17, KIT, KLF16, KLHL2, KRIT1, KYAT3, L3HYPDH, LACTB, LANCL1, LINGO3, LMO7, LMTK2, LMTK3, LPCAT4, LRFN5, LRRC10B,
LRRC4C, LRRC7, LRRK2, LRRTM4, LRTM2, LZTS1, LZTS3, MAP2K1, MAP3K10, MAP3K7, MAP6D1, MAPK1, MARK1, MARK2, MAST3, MAT2A, MBD2, MCAM, ME2, ME3, MINK1, MLF2, MMP17, MPPED2, MTA2,
MTO1, MYO16, MYO18A, MYO5A, MYT1L, NAB2, NAT14, NAV1, NAXD, NCDN, NCOR1, NDUFAF3, NDUFAF6, NDUFB4, NEBL, NECAB1, NECAB2, NECTIN3, NETO1, NETO2, NEU2, NEXN, NFAT5, NFYC, NGEF,
NHSL2, NIT2, NLGN1, NLRX1, NMNAT3, NOP56, NPHP4, NPL, NPTN, NPTXR, NRG2, NRN1, NRXN1, NRXN2, NT5E, NTNG2, NTRK3, NUCB2, NUCKS1, NUDT15, NUMB, NUP42, OCLN, OGT, OLFM1,
OLFM2, OPA1, OSBP2, OSBPL8, OTUD7A, P4HA1, PACSIN1, PAK6, PARS2, PCDH1, PCDHGC5, PDCD6, PDE10A, PDE1B, PDE1C, PDE2A, PDE4A, PDE7B, PDIA6, PDP1, PDPK1, PDPK2P, PDXK, PDZD2, PENK,
PFKP, PGAM2, PHACTR1, PHF14, PHYHIP, PIN1, PITPNM2, PITPNM3, PLA2G7, PLCB1, PLD3, PLEC, PLEKHA5, PLEKHA6, PLXND1, PNP, POR, PPFIA3, PPP1CA, PPP1R10, PPP1R12C, PPP1R16B, PPP1R1A, PPP1R1B, PPP1R9A,
PPP1R9B, PPP2CA, PPP2R1A, PPP2R2A, PPP2R2C, PPP2R2D, PPP3CA, PPP3R1, PPP4C, PPP4R3B, PPP4R4, PPTC7, PRAG1, PRKCB, PRKCH, PRPF40A, PRR7, PRRT3, PSD, PSD3, PSMD5, PTCD1, PTDSS2, PTPN5, PTPRD,
PTPRF, PTPRR, PTPRS, RAB3IP, RAB6B, RABEP2, RALGPS2, RAP1GAP, RAPGEF2, RASAL2, RASD2, RASGRP2, RBBP5, RBFOX3, RCC2, RCN1, REM2, RET, RGS12, RGS14, RGS20, RGS7, RGS7BP, RGS8, RGS9,
RHOBTB2, RIMBP2, RIMS1, RIN1, RNF34, ROBO2, RPH3A, RPS6KA3, RPS6KA4, RPS6KA5, RPUSD1, RRAGD, RSRC1, RTN4RL2, RYR2, RYR3, SBNO1, SCN4B, SEC14L1, SEC14L3, SELENOM, SEMA4A, SEMA7A, SENP3, SERPINB1,
SEZ6, SFXN3, SH2D5, SH3BGRL3, SH3BP1, SH3GLB2, SH3RF1, SH3RF2, SHANK3, SHISA7, SHISA9, SIK2, SIK3, SIPA1L3, SLC30A3, SLC8A2, SLC8A3, SLC9A1, SLMAP, SMAD4, SMAP2, SMARCA2, SMPD3, SNAP25, SNX19,
SORBS1, SORBS2, SORCS3, SOWAHA, SPATA2L, SPTB, SPTBN2, SRF, SRGAP1, SRR, SSBP4, STAC2, STK26, STK32A, STK32C, STRIP2, STRN, SUCO, SUSD2, SUSD5, SVIL, SYNGAP1, SYNPO, TAB3, TAOK1,
TAOK2, TBC1D4, TBC1D8, TDRP, TENM4, TESC, TH, THBS4, THEM6, THG1L, THSD7A, TIAM2, TIMCC, TLNRD1, TMEM121B, TMEM132A, TMEM132B, TMOD1, TNFAIP3, TNIK, TNS2, TOMM70, TPD52L2, TPM1, TRAFD1,
TRANK1, TRERF1, TRIM46, TSLIG3C, TTC9, TTPAL, TWF2, TYRO3, UBE2G1, UBTD2, UBTF, UBXN2B, UBXN6, ULK3, USP15, VCAM1, WARS2, WBP4, WDR17, WDR37, WFS1, WIPF3, YOD1, YRDC, ZBTB7A,
ZFYVE28, ZNF385B
